Gene set: Larotrectinib_A-172
Species: Homo sapiens
Database: Harmonizome dataset Tahoe Therapeutics Tahoe 100M Perturbation Atlas
Description: Larotrectinib perturbation in A-172 cell line (Tahoe Therapeutics)
Set type: drug perturbation
Association: gene-drug perturbation associations by differential expression of gene following drug perturbation
Measurement: gene expression by RNA-seq

Increased expression (100):
DCBLD2, AKAP12, IGFBP3, P4HB, CD44, MT2A, RSAD2, PLOD2, MKI67, HSP90AB1, RUNX1, KLF7, CENPF, SPTBN1, TPM3, STC1, DST, EFNA5, SAMD9, ITGA2, MYH9, HLA-B, B2M, STAT1, NT5E,
HSP90AA1, ERRFI1, SRRM2, EIF2AK2, DOCK5, PRRC2C, LDHA, SVIL, SEPTIN9, PHLDA1, LOC112694756, PODXL, FAT1, KIF5B, EIF4G1, NHS, PDE4D, TFPI, EZR, MYADM, CALM1, EGR1, ENO1, IFITM3, YWHAE,
RAI14, MPRIP, IFITM1, KATNAL1, SPATS2L, PDIA3, PITPNC1, CRIM1, HNRNPU, MX2, GLIS3, RPS6, LIMCH1, SMAD3, ITGA3, MB21D2, SET, KLF6, TLN1, NFE2L1, WWTR1, DSPP, RPS3, BAZ1B, VMP1,
SYTL3, SPTAN1, IFIT1, SMC1A, ANO6, OAS3, TXNIP, YBX1, DNMBP, LGALS3BP, CCL5, NMNAT2, PARP9, PLXNA2, TPR, CEP170, FLNB, LHFPL6, ANLN, CAPN2, RPL23, BNIP3, SERPINB6, ENAH, TOP2A

Decreased expression (100):
HSPA5 AHNAK SPARC TMSB10 ABI3BP KCNMA1 SLC39A11 GAPDH S100A6 RABGEF1 S100A10 ADAMTS6 LMNA FBN1 COL1A2 SEMA5A AUTS2 DLG1 CSTB DIRAS3 MSI2 TPT1 SUCNR1 KCNQ5 ZC3HAV1
UBC ZFP36L1 GFPT1 S100A4 HSP90B1 CANX PBX3 COPA KRT81 ACTG1 RPS6KA2 ARHGEF10 SEC31A COL3A1 CDH13 POTEF SLC38A1 FBXL7 COL1A1 IFIT2 COL8A1 TMEM263 FSTL1 RAB1A CAVIN1
RPS24 VIM TAGLN2 MYL12B TTC3 MAP1B ZEB1 PRSS23 PTMA TMSB4X P4HA2 FNIP1 LY6E IARS1 COPB1 SOD2 MRPS6 CCND1 SERPINE2 MARCKS SLC5A3 ABL2 TUBB SORBS2 CD109
SPAG9 PAFAH1B1 GARS1 INSIG1 BIRC6 OGA H3-3B RND3 NUCKS1 GNB4 GNB1 CDC42EP3 TAOK1 KDELR2 RASAL2 CD99 RPS15 MT1X MYL12A PPIB INTS6 SAR1A TM4SF1 SRPK2 SLC25A36
